Gene set: STAT1
Organism: Homo sapiens
Source: Harmonizome dataset CM4AI KOLF21J CRISPRi Gene Perturbation Atlas
Set type: gene perturbation
Association: gene-gene perturbation associations by differential expression of gene A following perturbation of gene B
Measurement: gene expression by RNA-seq
signal transducer and activator of transcription 1, 91kDa. The protein encoded by this gene is a member of the STAT protein family. In response to cytokines and growth factors, STAT family members are phosphorylated by the receptor associated kinases, and then form homo- or heterodimers that translocate to the cell nucleus where they act as transcription activators. This protein can be activated by various ligands including interferon-alpha, interferon-gamma, EGF, PDGF and IL6. This protein mediates the expression of a variety of genes, which is thought to be important for cell viability in response to different cell stimuli and pathogens. Two alternatively spliced transcript variants encoding distinct isoforms have been described. [provided by RefSeq, Jul 2008] (NCBI Entrez Gene Database, 6772)

Increased expression (219):
OR52A5, REN, ASMT, THRSP, GNAT3, TDRD6, LRRC10B, TMEM217, CRX, HMGN1, GABRA6, XCL1, IL22RA1, CYP2E1, NANOS2, CD160, PNMA5, TMEM100, PAX7, SULT1A4, SIGLEC9, RIMBP3C, LONRF3, TREML2, TRAF3IP3,
ANXA8, PF4V1, TGM4, CYP3A43, LYZL4, SLC34A3, IL10RA, PRAP1, ANKRD30B, CHTF8, OXT, BFSP2, PRDM13, HMX1, CSNK2A3, OIT3, ASPA, SMCO1, GRM6, LAMP3, LOC124900192, ADGRG7, BNC1, PKD2L1, TAF9B,
PDF, LMNTD1, TMPRSS7, TMPRSS3, TRIM31, PNLIPRP1, LTB4R2, FAM90A11, CIMAP2, CIMIP2C, CBY2, TMEM275, ANGPTL8, NECTIN4, DEFB108B, UNC93A, PIRT, SPATA22, GATA6, PCDHB11, IZUMO4, P2RY6, NTRK2, GPR75, COX4I2,
ABCC9, CARD16, SLC26A9, LTBP2, CLDN5, SOAT2, MOV10L1, ASIC5, GPR85, SLC12A3, KCNT1, TBX5, CACNA1S, LDHAL6B, NPPC, RHAG, CRYBB2, ALOXE3, IL40, SIAH3, KLK14, TEX12, PRPH, CTXN2, SPEF1,
IFNL4, DRD2, C22orf42, QNG1, MKRN3, GML, TDRD10, FAM177B, APOC4, ENTPD8, ENTPD3, ZGLP1, NT5DC4, DMRT1, CASQ2, ITGAL, DKK1, WNT4, LGALS9C, PLA2G5, MB, VMO1, ORM2, LYPD5, PLCD4,
GSTA2, CRHBP, NR5A1, TMEM31, GPR68, PENK, HIGD2B, HSD11B1, HLA-DQB2, SLITRK6, KCNK4, LRRC43, ALAS2, NR2E1, PTGDR, NGB, BMX, SCN3B, EPX, HS3ST6, GBA3, KRT15, TMIGD2, MR1, HSPB9,
RERGL, FGF18, PATE2, BTNL2, HHIPL2, TNR, TBC1D28, MAPK11, FUT6, TNFRSF11B, ARFGEF3, GPR20, SMARCA2, TSPAN33, DDX56, RUNX1, SAMD1, THBS2, LTC4S, NTPCR, ARF1, GALNT6, NPNT, ALOX15, INCA1,
MORC2, SNTG2, C11orf98, KGD4, CNBP, DCTN2, CRACR2A, CNDP1, MAGEE1, PSPN, NFATC3, ZC3H13, LRRC36, ESCO2, PCYOX1L, HOOK2, CLCNKB, BHMT, MAP1LC3C, STX19, LMX1B, PGAP4, PGK1, AASS, FSD1,
SLF1, NAXD, VARS1, SGK3, TLCD2, UAP1, ZNF382, SAMM50, PPP1R14A, NCDN, NDUFA5, ST8SIA6, MPP3, PRELID3B, MPDU1, HMGA1, ADGRL2, BUB3, RENBP

Decreased expression (94):
PRRT4, CHRNB4, SPATS1, ZNF804B, FAM161B, R3HDML, AIFM3, CORIN, GPAT3, ITPKA, RASSF6, MYH2, DLL4, IL5RA, LECT2, SLC25A45, TMEM179, CD300A, NEU4, HTR3E, DUSP8, MGARP, RDH16, OTP, LY96,
ACP7, KLF9, CBX7, CAGE1, SCNN1D, KLHDC8A, CCNI2, EXTL1, RNF112, PIK3IP1, DEFB131B, SEZ6L, KLHL14, CLTCL1, ATP7A, WWOX, ABHD16A, UQCRQ, MAGEF1, C12orf43, RUMY1, RUNDC3A, SH2D2A, HDAC9, BLTP2,
LINGO1, ITIH4, SMCO2, ZNF518A, THAP12, VWC2L, GRAMD1B, GAGE10, BTN1A1, CSMD2, TSEN34, TRNP1, CHCHD1, NAGS, EVA1C, STAT1, CDC73, SPTLC3, NBPF8, AGBL5, MCRIP2, SUCO, TARBP2, C12orf42, SLA2,
NWD1, DYNLT5, ZNF582, ANGPT4, NAPA, VSTM2B, TBPL1, PDZD11, ZNF74, PRMT2IP, ZBTB8B, RBP2, GABRR3, ZBTB35, CDC27, CSE1L, SLC25A20, TMEM98, LRRC51
